Organism: Homo sapiens
Source: Harmonizome dataset Tahoe Therapeutics Tahoe 100M Perturbation Atlas
Set type: drug perturbation
Association: gene-drug perturbation associations by differential expression of gene following drug perturbation
Measurement: gene expression by RNA-seq

Increased expression (100):
HSP90AB1, FXR1, NAMPT, FAM13A, PTMA, SQSTM1, CCNL1, BHLHE40, TSC22D2, EEF1A1, CTNNB1, RNF145, PTP4A2, HNRNPH1, MYH9, SCD, HNRNPA1, SLC38A1, DYRK1A, NPM1, QKI, RHEB, RPS3, CLIP4, GARS1,
PCBP2, MSMO1, SMG7, HNRNPA2B1, MSN, HMGB2, SOD2, PABPC1, EEF2, HNRNPDL, EPS8, SSBP2, HSPA9, CD109, SPTBN1, TBL1XR1, MATR3, GRB10, MAP4K4, MIER1, TMEM131L, TNIP1, RPLP0, NFKBIA, RPS12,
ELOVL5, ACSL3, APP, ENAH, ANKRD11, CANX, LRRFIP2, LRRC1, SEMA3B, DHX9, KMT2E, DENND4A, ENO1, TANC1, DHX15, ZBTB10, PPP1R15A, AHDC1, HSPD1, CALR, RPL4, CXCL2, DDX3X, YBX1, PDS5B,
RBM33, MBNL2, USP3, RYBP, HUWE1, FHIT, MAL2, IPO7, PARD3, EFNA1, TNFRSF10B, FAM168A, CNOT6L, CXCL8, CD83, TOP2A, YWHAG, TFG, EIF5, FDFT1, EEF1D, TBC1D12, SLC20A1, MKLN1, CPNE8

Decreased expression (100):
ITGA2, GAPDH, ACTG1, LAMB3, NDRG1, TMSB10, FN1, FTL, LMO7, IFI27, CSTB, LAMC2, YWHAZ, SMURF1, FBXO32, LPP, S100A6, RAB11FIP1, IGFBP3, FAM3C, ERBIN, SOX4, NPEPPS, DTNA, CCND1,
POTEF, HMGA1, IFI6, DSG2, ERO1A, LY6E, TRIO, P4HA1, MYO6, S100A10, MDK, EFNA5, WSB1, EXT1, AHNAK, TMEM165, RICTOR, ELL2, CDCP1, ITCH, MAP1B, TMSB4X, CD2AP, RALGPS2, KRT7,
RPL34, TPT1, UBE2H, RBM25, SERPINB1, ARHGAP5, SDC4, GOLGA4, MBOAT2, INPP4B, AKAP13, JUP, PTPN12, TPM4, BASP1, MT2A, RCOR1, NIPBL, AP3B1, VGLL3, NUCKS1, RPL8, S100A9, HLA-B, TXNIP,
ERRFI1, IFITM3, IGF2BP2, MACC1, SH3KBP1, PLSCR1, MICAL3, MCTP2, KRT8, NF1, IFITM1, CTNND1, RRBP1, F11R, RAB7A, H1-0, ESYT2, MYO1E, LMNA, IFI16, RASAL2, BLZF1, PPP2R3A, MACF1, DCBLD2

Set: Penfluridol_NCI-H2347
Penfluridol perturbation in NCI-H2347 cell line (Tahoe Therapeutics)
